# CB-16-JO93_10uM

Organism: Homo sapiens
Source: Harmonizome dataset NIBR DRUG-seq U2OS MoA Box Gene Expression Profiles
Set type: drug perturbation
Association: gene-drug perturbation associations by differential expression of gene following drug perturbation
Measurement: gene expression by RNA-seq

Dose=10uM (Novartis)

Increased expression (12):
PPDPF, RPL31, APRT, KRT17, HSPB1, RPLP2, FBXW5, C19orf33, ACTC1, UBE2C, RPL37A, HSPA2

Decreased expression (7):
SPNS1, CENPL, STX2, GLYAT, OGFRL1, CYLD, STK4
